Organism: Homo sapiens
Source: Harmonizome dataset CM4AI KOLF21J CRISPRi Gene Perturbation Atlas
Set type: gene perturbation
Association: gene-gene perturbation associations by differential expression of gene A following perturbation of gene B
Measurement: gene expression by RNA-seq

Increased expression (209):
MROH2A, CRB1, GCOM1, TGM1, PSMA8, ERICH6, TMEM176B, SYTL3, OR10AG1, OSGIN1, RGS11, LHFPL7, MMP20, MSMP, AMPD1, MORC1, GJC2, GSTT4, SGCA, CYP26C1, CFHR1, CD1C, HLX, MC4R, CTRC,
SLC26A9, CHRND, NYAP2, LILRA5, SLC6A2, TRIM15, NCF1, GRP, GNG13, CRH, SMCO3, C1orf141, TNFRSF4, STMN4, TPSD1, ASB17, PLCH2, PAX6, SKOR1, RRAD, GBF1, KRT26, THEMIS, RAB44, CAPN14,
ALPG, PTH1R, ZNF728, AVPR1A, RAX2, ACER1, CEACAM6, MYPN, HTD2, CBLIF, REELD1, PRRT1B, LOC124900467, AKAIN1, ACP4, MEIOSIN, SPEM2, TMEM273, DOK2, C15orf62, CCR8, GJD2, SLC9A3, HAPLN2, NR1I3,
TIMD4, PTP4A1, PRB4, S100G, UTS2, ABCA9, GATA2, NDP, SYT15, MOV10L1, ASIC3, FGFBP1, IL1R2, LITAFD, OR4D2, SERPINB2, CLDN34, MR1, SHOX2, OLR1, KCNK7, C11orf97, MGP, FBXO39, PCDHGA3,
CEACAM16, ZMYND15, CALML5, HHATL, C2orf66, BPIFB1, OTOP2, LYZ, IP6K3, DLX2, HMGB4, ORM2, TAT, PRR23A, MUC17, LMOD2, SLC38A3, RAB29, TTC9B, NUTM2A, POU3F3, GPR179, SLC17A3, RNF148, SLC5A9,
TAS2R42, PTPN7, HEPN1, TAS2R43, RNF146, CT55, TIGIT, MAP4K5, ZC3H11B, NPR3, GALP, MNX1, RERGL, VMO1, DSPP, BIN2, DCST2, PTPRT, DUSP10, OSBPL1A, FOXI3, MAP3K2, FLYWCH1, ZNF682, TPRKB,
BCAP29, TXK, FYRD1, IGBP1, DLGAP1, RASGEF1C, PLEKHF2, GBA3, IDI2, COQ6, ERV3-1-ZNF117, SLC37A1, ZNF804A, PRKG1, PARM1, LRRTM4, PLA2G7, CFAP97, C16orf95, PPM1L, PDPK1, MAD2L1BP, FARP1, ZNF446, PWP1,
ATF7, S100PBP, SYT13, PRKN, CDC27, MINDY4, DPP4, COLEC11, GRID2, KCNQ1, GNG12, EIF2AK2, RGS10, NOP58, ATXN1L, ACACA, ATP2B1, FBXL3, PLCD3, JAK2, ENKUR, DHRS3, FLVCR1, NLGN4X, DOK6,
YEATS2, MCUB, GALNT1, TMEM45B, MARCHF3, CBX2, PLCH1, THAP8, UTS2B

Decreased expression (102):
- KCND1 (potassium voltage-gated channel subfamily D member 1)
- PPP2R5B (protein phosphatase 2 regulatory subunit B'beta)
- MYH13 (myosin heavy chain 13)
- POTEJ (POTE ankyrin domain family member J)
- APOBEC1 (apolipoprotein B mRNA editing enzyme catalytic subunit 1)
- TIMP2 (TIMP metallopeptidase inhibitor 2)
- LIMS2 (LIM zinc finger domain containing 2)
- SLC27A6 (solute carrier family 27 member 6)
- SLC7A14 (solute carrier family 7 member 14)
- RPF1 (ribosome production factor 1 homolog)
- WDR93 (WD repeat domain 93)
- FNDC9 (fibronectin type III domain containing 9)
- SRL (sarcalumenin)
- RPUSD4 (RNA pseudouridine synthase D4)
- TMEM89 (transmembrane protein 89)
- SPDYE11 (speedy/RINGO cell cycle regulator family member E11)
- B3GNT6 (UDP-GlcNAc:betaGal beta-1,3-N-acetylglucosaminyltransferase 6)
- AKR1C2 (aldo-keto reductase family 1 member C2)
- OVCH1 (ovochymase 1)
- SPAG6 (sperm associated antigen 6)
- RPP25 (ribonuclease P/MRP subunit p25)
- TPRX1 (tetrapeptide repeat homeobox 1)
- FEM1A (fem-1 homolog A)
- POLE2 (DNA polymerase epsilon 2, accessory subunit)
- IZUMO3 (IZUMO family member 3)
- PNKP (polynucleotide kinase 3'-phosphatase)
- EPCIP (exosomal polycystin 1 interacting protein)
- NLRP14 (NLR family pyrin domain containing 14)
- FAM151A (family with sequence similarity 151 member A)
- RUBCN (rubicon autophagy regulator)
- ANKS4B (ankyrin repeat and sterile alpha motif domain containing 4B)
- P2RX2 (purinergic receptor P2X 2)
- CFAP206 (cilia and flagella associated protein 206)
- THSD1 (thrombospondin type 1 domain containing 1)
- NOTCH2NLB (notch 2 N-terminal like B)
- STIP1 (stress induced phosphoprotein 1)
- FXN (frataxin)
- ACSL6 (acyl-CoA synthetase long chain family member 6)
- MEAK7 (MTOR associated protein MEAK7)
- VN1R1 (vomeronasal 1 receptor 1)
- SPI1 (Spi-1 proto-oncogene)
- TMIGD1 (transmembrane and immunoglobulin domain containing 1)
- EDN1 (endothelin 1)
- ADPGK (ADP dependent glucokinase)
- PCDHGA6 (protocadherin gamma subfamily A, 6)
- TIMM21 (translocase of inner mitochondrial membrane 21)
- C22orf23 (chromosome 22 open reading frame 23)
- LMBRD1 (LMBR1 domain containing 1)
- SMAD3 (SMAD family member 3)
- GTF2H1 (general transcription factor IIH subunit 1)
- ZNF540 (zinc finger protein 540)
- GAB3 (GRB2 associated binding protein 3)
- EHD4 (EH domain containing 4)
- ODAD1 (outer dynein arm docking complex subunit 1)
- DAB2 (DAB adaptor protein 2)
- BCLAF1 (BCL2 associated transcription factor 1)
- TAS2R31 (taste 2 receptor member 31)
- FAM216B (family with sequence similarity 216 member B)
- MEI1 (meiotic double-stranded break formation protein 1)
- YJU2B (YJU2 splicing factor homolog B)
- TRAF7 (TNF receptor associated factor 7)
- TOPBP1 (DNA topoisomerase II binding protein 1)
- GPR180 (G protein-coupled receptor 180)
- SPTBN2 (spectrin beta, non-erythrocytic 2)
- VRK2 (VRK serine/threonine kinase 2)
- DNAJB5 (DnaJ heat shock protein family (Hsp40) member B5)
- HERPUD2 (HERPUD family member 2)
- MYADM (myeloid associated differentiation marker)
- ZSCAN20 (zinc finger and SCAN domain containing 20)
- PDCD2 (programmed cell death 2)
- UBAC2 (UBA domain containing 2)
- UBR4 (ubiquitin protein ligase E3 component n-recognin 4)
- NUDT2 (nudix hydrolase 2)
- TUBA1B (tubulin alpha 1b)
- EML1 (EMAP like 1)
- OLFML1 (olfactomedin like 1)
- WFDC1 (WAP four-disulfide core domain 1)
- ZNF649 (zinc finger protein 649)
- SFTPD (surfactant protein D)
- PODXL2 (podocalyxin like 2)
- SLF2 (SMC5/6 complex localization factor 2)
- ZNF655 (zinc finger protein 655)
- YIPF2 (Yip1 domain family member 2)
- FNDC7 (fibronectin type III domain containing 7)
- VCF1 (VCP nuclear cofactor family member 1)
- AMOTL2 (angiomotin like 2)
- H2AZ1 (H2A.Z variant histone 1)
- CMC4 (C-X9-C motif containing 4)
- NALF2 (NALCN channel auxiliary factor 2)
- ZNF787 (zinc finger protein 787)
- SNAPC5 (small nuclear RNA activating complex polypeptide 5)
- MIGA2 (mitoguardin 2)
- TSN (translin)
- ACTG1 (actin gamma 1)
- FKBP4 (FKBP prolyl isomerase 4)
- ZSCAN9 (zinc finger and SCAN domain containing 9)
- PMEPA1 (prostate transmembrane protein, androgen induced 1)
- PRCP (prolylcarboxypeptidase)
- MBNL1 (muscleblind like splicing regulator 1)
- CATSPER2 (cation channel sperm associated 2)
- CHAC1 (ChaC glutathione specific gamma-glutamylcyclotransferase 1)
- COMMD2 (COMM domain containing 2)

Gene set: THRB
thyroid hormone receptor, beta. The protein encoded by this gene is a nuclear hormone receptor for triiodothyronine. It is one of the several receptors for thyroid hormone, and has been shown to mediate the biological activities of thyroid hormone. Knockout studies in mice suggest that the different receptors, while having certain extent of redundancy, may mediate different functions of thyroid hormone. Mutations in this gene are known to be a cause of generalized thyroid hormone resistance (GTHR), a syndrome characterized by goiter and high levels of circulating thyroid hormone (T3-T4), with normal or slightly elevated thyroid stimulating hormone (TSH). Several alternatively spliced transcript variants encoding the same protein have been observed for this gene. [provided by RefSeq, Jul 2008] (NCBI Entrez Gene Database, 7068)
